Organism: Homo sapiens
Source: Enrichr library LINCS L1000 Chem Pert
Set type: genes differentially expressed after treatment with a drug or compound
Resource: https://clue.io/

Up-regulated or higher (126):
OGFRL1, FOXC2, C11ORF48, HLF, EHD2, CETN1, POLD4, HEBP1, C6orf62, LAMP2, LOC100170939, ZNF586, DICER1, ZNF329, IL21R, GAA, BBS4, ZNF33B, IL16, SLCO5A1, IGHM, GNG5, MBNL2, HAVCR1, CD86,
CDC40, AASS, CDHR1, PPID, BAX, DTNA, HACL2, CA3, ALOX5AP, PHGDH, ABCA1, TM4SF1, HSP90B1, IFNGR1, PRPF18, DCAF6, CAPZA2, ENSA, G6PC2, PLEKHH3, PATZ1, ABAT, ERLIN1, ARHGDIA, NSUN6,
RBMX, METTL4, GNL3L, SYNGR3, CLU, PKP3, DNAI2, CRTC3, ERBB3, GAS2, ALDOB, HSPH1, KCND3, ATG9A, FAM234B, MAP2K7, HRC, BNC2, CEP68, EIF4B, HLTF, EP300, C2orf68, TBC1D1, KAT6B,
ANKRD12, ERGIC3, HTR5A, CGGBP1, AAGAB, EBAG9, PMVK, CREB3L1, DNASE1L1, KCNMA1, ATP2B3, DPM3, PAPPA2, RPAP1, AZGP1P1, SMC1A, CRBN, CCHCR1, LOXL1, PTK2B, CLCN7, EPS8L1, CEP97, DEXI, PLCE1,
DTL, KDM5B, EPS15, MIA2, KCNJ1, ICA1, CASKIN2, ADRA1A, HSPG2, NOC2L, RAB5A, ASB4, CD81, CRY2, B3GALT1, ASXL2, CD40, LRPAP1, EDA, AP1M2, ZNF45, ADAP1, ADH5, IER3IP1, LOC440434,
CLN3

Down-regulated or lower (69):
ABHD5, ACTL7A, ADCK2, ALDH3B1, ANKRD2, AOAH, AP3S2, ARHGAP25, ARHGAP35, ASGR2, ASS1, ATF4, BHLHE40, BRD4, CACNA1I, CCDC15, CCDC40, CDC42BPA, CDK16, CDK5RAP3, CENPE, CEP131, CHIC2, CHRNG, CPSF7,
CRYZ, CYP2A6, CYP4A11, DCUN1D4, DERA, DHRS12, DHRS2, DYRK2, ETHE1, FAM120A, FRMD4B, FXYD5, GABBR2, GALC, GLP2R, GOLPH3L, GTF2E2, H4C4, HLA-DMA, IKBKB, IKBKE, IPO9, JADE2, KLHL26, LINC01565,
MACF1, MAPKAPK2, MTCL1, NUS1P3, PRSS23, RAB11B, RBM6, RECK, TCF3, TIPRL, ZNF593, ZNF839, ZNF862, ZPBP, ZRSR2, ZSCAN12, ZSCAN16, ZYX, ZZEF1

Set: CPC006 HCT116 6H-15-deoxy-?12,14-prostaglandin j2-10.0
